Organism: Homo sapiens
Source: Enrichr library LINCS L1000 Chem Pert
Set type: genes differentially expressed after treatment with a drug or compound
Resource: https://clue.io/

Up-regulated or higher (55):
IL1R1, HSPH1, ASMTL-AS1, HLTF, AKAP9, GINS3, PDE6G, WWOX, KCNMA1, ABR, RBM34, IL27RA, TNK2, EMILIN1, ADAMTS13, NRG1, AMZ2, ZNF329, CDKN1B, SLC37A4, NPM1, AMOT, KRT4, CEP97, VAT1,
IDUA, POLR1HASP, DICER1, PRAMEF11, HLF, MELK, MAGOHB, NPM3, LYRM1, NOLC1, DEFB1, HEMK1, BARX1, ATXN2L, RAB11FIP2, APOOL, PTK2B, IL22RA1, CDK10, ECD, IGHM, HSP90B1, SLC25A4, ACOX1, APOE,
HEBP1, ATP2B2, AKAP8L, SMC3, NTRK2

Down-regulated or lower (65):
AAK1, ABCE1, ACSBG1, ADAM18, AFM, AHNAK, AK2, AMDHD2, APMAP, ARID4A, ARMH3, ASMT, ATP5MG, ATP6V0E2, ATXN2L, ATXN7L1, B4GALT3, BAZ2A, BCAT1, BCR, BLOC1S1, C6orf62, CA14, CACFD1, CACNB1,
CCL19, CDC14B, CDC16, CLDN7, COL4A3, COPS8, COPZ1, CPS1, CPS1-IT1, CTNNA1, CTSE, DCAF6, DNTTIP2, DUOX2, EIF2B3, EIF4B, ENPP1, EPS8, FAM234B, FBLN1, FDFT1, HESX1, HLA-DMA, HLA-DRA, HSD17B12,
IL13RA1, JMJD7, LINC00574, LINC01565, LPGAT1, MIR9-1HG, MTERF3, MYO1F, NUP133, PAX8, PPP2R5A, RAC2, RUVBL1, STX1A, TMEM230

Gene set: CPC006 OV7 6H-7b-cis-10.0
